# SMAD2 (DataSet_01_248)

Organism: Homo sapiens
Source: KnockTF
Method: differential expression after knockdown or knockout of a transcription factor or cofactor; direction is not given

Most changed genes, in the source's order (500):
SPINK1, DEFB1, FGB, GPX2, MPP1, IL32, NUPR1, RBM47, CDKN1A, HKDC1, CPVL, ITGAX, KHDRBS3, OSGIN1, FSTL1, COL2A1, LPIN1, SMAD2, NTRK3, GJA1, COL5A2, BAAT, TRIB3, TF, SNX10,
S100A10, NTS, DKK3, CREG1, ALDH8A1, HTRA1, TSPAN8, HPX, MAF, HOXA10, SEPHS2, A2M, EMP2, FST, VTN, KRT80, CCDC102A, GPR143, NUFIP2, FXYD2, PKIB, FBXO28, FGL1, C1QTNF6, CYB5R2,
ANKZF1, FBN2, FKBP10, IFI30, PEG10, UVRAG, CDKN1C, C4BPB, PJA1, GDPD3, UGT2B4, WEE1, LARGE1, AMDHD1, BAX, GJB1, MYO1D, SLC1A5, IGF2, MRPL35, TIMP1, QSOX1, NDRG1, GPR137B, PBX2,
DUSP26, CXCL6, LYST, AKIP1, SLC25A5, ABCB1, FZD2, FILIP1L, HP, APOO, PDGFRL, IGFBP3, XPOT, SSBP2, LYN, PAM, HOXA1, TCHH, RBMX2, RASSF7, TES, PCBP4, IGFBP7, ZMIZ2, SCN9A,
HMGA2, OXSM, CCND1, H1-2, CASP7, ETV5, GPR39, APOH, RNF144A, RGS3, ADD3, CITED2, PRDX4, FAM89A, COPZ1, CEBPD, SCFD2, TIMM10B, NCF2, CEACAM1, TNFRSF25, CERK, MYO10, GLA, TNS2,
TNFAIP8, CLU, CAVIN1, AARS1, PIGY, PLK2, PCOLCE2, CALR, UCHL1, PBX1, RGN, CRLF1, TMSB4X, HEXB, ONECUT2, EPDR1, NSD2, SUGCT, MTUS1, CCDC88A, LGALS3, CXCL1, SLC25A29, PPP3CC, SETD7,
CUL5, L3HYPDH, SLC30A1, EIF2B5, RPL15, NSG2, CDK6, CCNJL, ZNF516, CLCN5, DAB2, ACAT1, PHACTR2, TCAF1, MRPL36, PRSS23, IRS2, SLC18B1, CPM, ZNF395, MBNL1, NAP1L4, SEC11C, CCDC122, PLEKHB1,
JAML, RNF38, OSBPL10, GINS1, P3H2, CAVIN2, DEAF1, SNRPN, PKIG, CFB, LAMP2, PABIR2, LOC285359, DCK, SRBD1, CDH10, TCEAL9, MCCC1, BTBD10, TRIM67, CLEC16A, CYP27A1, CISD1, SHROOM2, MARCKS,
PDIA5, DYM, NKRF, MED13L, TMEM245, S100A14, SLC6A12, ATP6V0E1, BIRC3, C1GALT1, FOXJ1, ADNP2, APP, PGK1, TAF12, F5, FBN3, MRPS21, GUCA2A, GOLT1B, DCBLD1, SDHAF3, ACSL4, GLT1D1, DKC1,
DOCK4, MSRA, EFEMP2, PAK6, PPP1R16A, EFR3A, CASD1, ACSS3, PBK, ITGAV, COMP, RAB8A, SLC2A9, RGS2, TSPAN14, DDB2, LEAP2, DENND2B, TM7SF2, TGM2, INTS15, MIDN, TPBG, CDH2, TMED10,
KNG1, C5, COX10, PRKAB2, SERGEF, RABGGTB, SFXN2, C8B, DCBLD2, SMG1, RANGRF, GPR157, BEX3, PHLDA1, RND3, NLGN2, MANSC1, GDF15, CRELD1, AUTS2, RXYLT1, CAPN7, DNAJC16, COPS4, COX6B2,
TEAD1, PHKA2, CCN1, ALPK2, CENPU, MBTD1, LDHA, TASP1, COQ6, PQBP1, APPL2, KRT10-AS1, GADD45A, BSPRY, MTHFR, SH3TC1, ILK, GSPT2, TNNC1, DHRS7, DIMT1, SYAP1, HADH, LUM, TEAD2,
FLRT2, CX3CL1, MCAT, ZNF273, ANKRD11, SRPRB, ATP6V1B2, CD81, DLC1, PRDM4, APAF1, CDH6, WASHC4, CHSY1, ITGB4, SDC1, IRF7, GCA, KIF3B, CCT6B, CRLS1, KLF6, AATF, MAP7, C12orf42,
SERPING1, GLG1, NEK6, CAPZA2, HS6ST1, PLEK2, PREP, FZD6, DHX32, XBP1, CCNDBP1, LCOR, TSPAN13, LRP5, RHOT1, SAP30, CHST3, PKIA, CGGBP1, CCDC28A, CHD1L, USP38, PCNX4, PCGF1, DDX21,
EXOSC7, ALDH4A1, GGCX, CCM2, PLEKHO1, NDST1, HMCES, LAMTOR5, LMO4, PALM2AKAP2, SMG8, ACSF2, DUSP6, ZBTB2, DNAJB4, RPL39, SEPTIN6, ATP6V1E1, AMER2, GK, PON3, SOD1, PIK3IP1, SERPINB1, LRIF1,
GLCE, NSF, BMP1, SERPINA5, GNA15, NUCB2, NDUFC1, ADGRL2, CDAN1, SEMA4C, USP1, GNAI2, HBBP1, SLC40A1, IDH3G, PIGF, IGBP1, RAD54B, GALNT10, PRDX1, ZKSCAN8, EHBP1, SNHG5, PRKCI, GEN1,
NACAD, RIC8A, TGOLN2, CHD6, PRKAR1A, CREB5, SELENOS, TOP6BL, PDGFC, CIAO2A, MINPP1, MSN, COMMD10, FRAT1, CEP43, RRP12, CEP152, BID, SNX2, KCNG4, EIF4B, CACHD1, GYG2, CTDSPL, POLR2H,
C1orf198, PDCD2, SLC30A5, NOAZFP, ZNF578, CTSV, LSP1, TCEAL1, C2, USP47, PDE4A, LAPTM4A, MRPS23, LGALS8, MYBBP1A, RAB3B, TRIM27, GARS1, BET1L, SMURF1, GALK2, DAZAP2, CDCA7, PINK1, ISG15,
DTX4, THYN1, TBC1D9, CMSS1, CD164, GON7, PGM1, FERRY3, NAGK, DUSP9, CCNQ, MKRN3, SLC2A4RG, H1-6, ILRUN, PSIP1, NR1H4, NR2C2, PAH, NFKB1, COX7A2L, LAMB1, SQSTM1, NOL4L, ANK3,
OAF, KCNJ8, TSPAN4, NLN, LOC400657, SLC25A36, WDR73, MRPL17, PLEKHA2, IL22RA1, GTSE1, LOC253039, CIBAR1, AP1M2, MYO6, KHDC4, PSMG1, SLC23A2, TMEM37, HUWE1, AIFM1, DPH7, TAF10, ASS1, TXNRD1
